Organism: Homo sapiens
Source: Enrichr library LINCS L1000 Chem Pert
Set type: genes differentially expressed after treatment with a drug or compound
Resource: https://clue.io/

Up-regulated or higher (52):
- ACTA2 (actin alpha 2, smooth muscle)
- ASNS (asparagine synthetase (glutamine-hydrolyzing))
- BTG2 (BTG anti-proliferation factor 2)
- CD55 (CD55 molecule (Cromer blood group))
- CEACAM6 (CEA cell adhesion molecule 6)
- CSTA (cystatin A)
- CYP51A1 (cytochrome P450 family 51 subfamily A member 1)
- DDIT4 (DNA damage inducible transcript 4)
- DLK1 (delta like non-canonical Notch ligand 1)
- DRAM1 (DNA damage regulated autophagy modulator 1)
- EGF (epidermal growth factor)
- EMX2 (empty spiracles homeobox 2)
- EPRS1 (glutamyl-prolyl-tRNA synthetase 1)
- FADS1 (fatty acid desaturase 1)
- FDFT1 (farnesyl-diphosphate farnesyltransferase 1)
- FDPS (farnesyl diphosphate synthase)
- FTH1 (ferritin heavy chain 1)
- FXYD2 (FXYD domain containing ion transport regulator 2)
- GARS1 (glycyl-tRNA synthetase 1)
- GCH1 (GTP cyclohydrolase 1)
- HLA-DQA1 (major histocompatibility complex, class II, DQ alpha 1)
- HMGCR (3-hydroxy-3-methylglutaryl-CoA reductase)
- HMGCS1 (3-hydroxy-3-methylglutaryl-CoA synthase 1)
- HSD17B11 (hydroxysteroid 17-beta dehydrogenase 11)
- HTRA1 (HtrA serine peptidase 1)
- IDI1 (isopentenyl-diphosphate delta isomerase 1)
- LDLR (low density lipoprotein receptor)
- MGP (matrix Gla protein)
- MS4A3 (membrane spanning 4-domains A3)
- MSLN (mesothelin)
- MTHFD2 (methylenetetrahydrofolate dehydrogenase (NADP+ dependent) 2, methenyltetrahydrofolate cyclohydrolase)
- NR1H2 (nuclear receptor subfamily 1 group H member 2)
- NUPR1 (nuclear protein 1, transcriptional regulator)
- PCK2 (phosphoenolpyruvate carboxykinase 2, mitochondrial)
- PHGDH (phosphoglycerate dehydrogenase)
- PIK3C2B (phosphatidylinositol-4-phosphate 3-kinase catalytic subunit type 2 beta)
- POSTN (periostin)
- PSAT1 (phosphoserine aminotransferase 1)
- PTGER3 (prostaglandin E receptor 3)
- PTGIS (prostaglandin I2 synthase)
- PXMP2 (peroxisomal membrane protein 2)
- PYCR1 (pyrroline-5-carboxylate reductase 1)
- S100P (S100 calcium binding protein P)
- SLC7A5 (solute carrier family 7 member 5)
- SMCO4 (single-pass membrane protein with coiled-coil domains 4)
- SQLE (squalene epoxidase)
- SULF1 (sulfatase 1)
- TCTN1 (tectonic family member 1)
- TENT4A (terminal nucleotidyltransferase 4A)
- TM7SF2 (transmembrane 7 superfamily member 2)
- TNFSF10 (TNF superfamily member 10)
- TPD52L1 (TPD52 like 1)

Down-regulated or lower (52):
DPYSL3, EDNRB, SDC2, CXADR, FABP4, LAPTM5, S100A7, SORBS3, SPAG4, PGK1, CXCL5, FABP5, HSD11B1, TRD, TGM2, DHRS3, OXA1L, KRT4, BZW2, PLA2G2A, NES, ZNF274, ENO2, SLC2A1, FGFR3,
PIGB, TNC, GPM6B, MMP12, STC1, TNPO1, NRN1, PTTG1, LEF1, FKBP1B, LY75, SLC16A6, IL7R, NRCAM, PTCH1, CXCL8, CTSC, PLAU, KDM3A, PLOD2, KIF20A, TTC39A, CHI3L1, IFI16, CRABP1,
DNASE1L3, MARCKS

Set: LJP007 HA1E 24H-NVP-BGJ398-10
